Organism: Rattus norvegicus
Source: Enrichr library DrugMatrix
Set type: genes differentially expressed in rat or human cells and tissues after a compound
Resource: https://ntp.niehs.nih.gov/drugmatrix/

Up-regulated or higher (282):
Acp5, Actr10, Akt1, Alas2, Alox15, Amfr, Anapc5, Ankrd10, Ankrd13c, Anxa1, Ap1s2, Arf4, Arhgdib, Arl2bp, Arl8b, Atosb, Atp2b1, Atp5f1a, Atp5mf, Atp6ap2, Atp6v1a, Bpgm, Bri3, Btbd1, C17h6orf62-ps1,
C1qbp, C5ar1, Ca2, Calm2, Calm3, Canx, Capn7, Cblb, Ccl6, Ccna2, Ccni, Ccnl1, Ccz1, Cd1d1, Cd36, Cd44, Cd48, Cd53, Cd74, Cdc42, Cdc50a, Cdk19, Cdkn2c, Cdv3l1, Cept1,
Churc1, Clpx, Clta, Cltc, Col10a1, Col1a1, Col5a1, Col9a2, Commd8, Coxfa4l3, Cpne3, Cr1l, Cs, Cul3, Cxxc5, Ddx54, Ddx6, Dennd5a, Dnaja2, Dnajc8, Dnajc9, Dstn, Dusp7, Dync1i2, Dynll1,
Eef1g, Egln1, Eif3h, Eif4g2, Emb, Esd, Fam117a, Farsb, Fcnb, Fech, Fmnl3, Fth1, Gabarap, Galnt2, Gbe1, Gdi2, Ggh, Gja1, Glcci1, Glod4, Glul, Gpc1, Gpnmb, Gpsm3, Gripap1,
Gsr, H2ax, Hapln1, Hmbs, Hmgb1, Hnrnpf, Hnrnpk, Hnrnpm, Hopx, Hp, Hspa5, Hspe1, Hypk, Ibsp, Ifit1, Immt, Irak1, Ivns1abp, Jchain, Kdelr1, Kdelr2, Klf6, Krcc1, Lcp1, Ldhal1,
Lgals3, Llph-ps1, LOC120102456, LOC685548, Lsm12, Lsp1, Lypla2, Manf, Mdh2, Memo1, Mfn2, Mgp, Mier1, Mki67, Mmp14, Mmp9, Msl1, Msl2, Mtdh, Mthfd2, Mtmr2, Mxd4, Myadm, Nap1l4, Ndufb11,
Ndufb5, Nek9, Nfe2, Cbfb, Nme2, Nnt, Notch2, Nptn, Pacc1, Papola, Pcbp1, Pcolce, Pdia3, Pgam1, Phf2, Pip4k2a, Plbd1, Plod2, Pnrc2, Pon2, Ppp1cb, Ppp2r1b, Prelid1, Prg2, Prpf39,
Prps1, Prr13, Psenen, Ptcd3, Ptpn11, Ptpn6, Qki, Rab21, Rab5if, Rab6a, Rac1, Racgap1, Rack1, Rad23b, Ranbp9, Rb1, Rbbp7, Rbis, Rbm25, Rbm3, Rbm39, RBMXRT, Rere, Rhog, Rilpl2,
Rnaset2, Rnf10, Rnf130, Rpl10, Rpl23, Rpl29, Rpl32, Rpl35a, Rpl6, Rps11, Rps19, Rps20, Rps5, Rps7-ps20, Rps8, Rpsa, Rrm1, Sdcbp, Sdf4, Sec11a, Selenof, Selenoh, Shisa5, Slc38a2, Smap2,
Snrpel1, Snw1, Snx3, Snx5, Son, Sparc, Spcs3, Spp1, Sptbn1, Srgn, Ssr2, Stard7, Stk10, Stmn1, Stradb, Stt3b, Sub1, Sypl1, Tacc3, Tacr1, Tagln2, Tceal8, Tfrc, Tgoln2, Thada,
Tmcc2, Tmed10, Tmed7, Tmed9, Tmem128, Tmem263, Tmod3, Tnc, Tnfsf13, Top1, Topbp1, Tram1, Tsc22d4, Tspan3, Tubb5, Txn1, Txnip, Uba2, Ube2b, Ubl3, Ubr7, Uqcrh, Usp1, Usp14, Vdac3,
Vim, Wdr1, Xpo7, Ybx3, Zc3h15-ps3, Zfp36l2, Zfp638

Down-regulated or lower (318):
Abcb10, Abcb6, Abtb1, Acsl4, Actl6a, Adora3, Adra1b, Adra2b, Aif1, Akr1a1, Alad, Alox5ap, Amigo3, Anapc11, Anapc15, Anapc2, Ap2m1, Araf, Arap1, ARD1, Arf5, Arid2, Arl4a, Arl5c, Arpc1a,
Arrdc1, Atg101, Atg16l1, Atp5mc1, Atp5mc2, Atp5mc3, Atp6v0b, Atp6v1c1, Baat, Bach1, Banf1, Bap1, Baz1b, Bloc1s2, Bola3, Bsg, Btf3, Cabin1, Capn15, Cavin2, Cbln2, Cc2d1b, Ccdc12, Ccdc59, Ccne1,
Ccr5, Cdc25b, Cdc45, Cenatac, Chd3, Chst10, Cib1, Clk4, Cndp1, Cnn2, Cnot9, Cnpy3, Cops4, Cox7a2l, Csrp1, Ctla2a, Cxcl12, Cyb561a3, Cyp1b1, Daam1, Dazap1, Deaf1, Dennd4b, Dhrs1, Dnase1l3,
Dnmt1, Dohh, Dusp2, Eif2s1, Eif2s2, Eif4a1, Eif4e2, Emc2, Emc3, Emc6, Erp29, Exoc3l4, Ezh1, F5, Fam120a, Fancd2, Fbl, Fbxl5, Fcna, Fermt3, Fgl2, Fhl1, Flna, Furin, Gadd45a,
Gar1, Gata1, Git2, Gnb1, Gp5, Grn, Gss, Gsta2, Gstp1, Gtpbp2, Guk1, H1f0, Hal, Hcfc1r1, Hdac1, Hmga2, Hmgb2, Hmgn3, Hmox1, Hrg, Hspa8, Igfbp5, Il16, Inhbe, Irf9,
Isca1, Isca2, Itm2c, Kansl2, Kat2b, Katnbl1, Kcna2, Kcnn4, Kel, Khk, Kifc1, Kmt2b, Lamp1, Lamtor1, Lcn2, Ldha, Lgals3bp, Lig1, Lig4, Limd2, LOC366772, LOC682398, Lrba, Lyar, Maf1,
Mag, Manbal, Map2k5, Map4k2, Marf1, Mat2b, Mbd3, Med20, Med25, Mepce, Mgat1, Mgst1, Mif, Minpp1, Mmp2, Mob2, Mpp1, Mrfap1, Mrpl28, Mrps5, Msrb1, Myh9, Ncaph2, Ncoa3, Ndufa5,
Ndufb8, Nkg7, Nlgn2, Nptxr, Npy, Nrbp1, Nsun2, Numa1, Nup37, Odc1, Orm1, Pabir1, Padi3, Papss1, Paxx, Pcna, Pcsk7, Pcyt1a, Pdlim1, Pgap6, Pik3cd, Pklr, Pla1a, Plac8, Pmvk,
Polr2c, Polr2i, Pom121, Popdc2, Ppie, Ppp1ca, Ppp1cc, Ppp1r18, Ppp4r3a, Prdx2, Prf1, Prkag1, Prph, Prpsap2, Psmb10, Psmb3, Psmb7, Psmc2, Psmc4, Psmd13, Psmd3, Psme4, Ptp4a3, Ptpn18, Pts,
Puf60, Rab11a, Rab29, Rai14, Raly, Rapsn, Rasa3, Rbm8a, Rbpms2, Rexo2, RGD1563521, Rgr, Rhoc, Rpl10a, Rpl12, Rpl39, Rps10, Rps15, Rps17, Rps3a, Rps6, Rrp7a, Rsad2, S100a4, S100b,
Sae1, Samm50, Sars1, Scn4a, Sdhb, Selenop, Septin2, Septin5, Serpina3m, Sert1, Setd1a, Sf3b2, Sft2d1, Slc14a1, Slc66a2, Slc6a18, Slc7a7, Slc7a9, Slpi, Smad5, Smco4, Sms, Spc24, Sptlc1, Src,
Srd5a3, Srp68, Srsf5, Stmp1, Swi5, Syk, Taldo1, Tbpl1, Thpol1, Tln1, Tmem134, Tmem14c, Tmem176a, Tmem222, Tmem256, Tmem50a, Tnpo3, Tollip, Tpm4, Tpsb2, Tpt1, Trak2, Trim28, Triobp, Trir,
Tuba1b, Tubb4b, Ubl4a, Ubqln4, Ucp2, Unc119, Urod, Use1, Usp5, Usp7, Vdac2, Ypel3, Ywhag, Ywhah, Zdhhc16, Zfp219, Zfp524, Zranb3

Gene list: Cisplatin-1.17 mg/kg in Saline-Rat-Bone marrow-0.25d
